Gene list: CPC014 VCAP 24H-s1480-10.0
Species: Homo sapiens
Database: Enrichr library LINCS L1000 Chem Pert
Set type: genes differentially expressed after treatment with a drug or compound
Resource: https://clue.io/

Up-regulated or higher (50):
AHCYL2, AKT1, AP3S2, APMAP, APOE, ARID1A, CA14, CACNA1I, CACNG4, CACNG5, CCDC144A, CDC14B, CDKN2D, CHIC2, CHRM5, CIB2, CREBBP, CRYZ, CUL4A, CUL5, DCX, DNAH6, DNASE1L3, ENPP1, GTF2E2,
HTR5A, IL1R2, IL6ST, IQGAP1, KAT7, KHDRBS3, KIFBP, LGALS8, MAU2, NQO2, PLPBP, PLS1, PMM2, POLD4, PPIG, PPP1R14B, PRY, RFNG, RGS5, RIMS2, RPA3, STK10, USP22, WDR26, ZNF451

Down-regulated or lower (39):
ANXA2P3 AP2B1 APOC4 BCL6 BEX4 C6orf62 CALM3 CASP3 CHMP6 CLIC4 CNTN2 DMAC2 EED FN3K GART GNA11 HAUS6 HNRNPL IARS2 IMPDH1 INTS3 JADE2 MBNL2 NAV2 NRCAM
PAICS RASGRP2 RFX5 RRN3 SMNDC1 SPTAN1 ST7 TRIB1 UBE3B UBE3C ZMYM2 ZNF783 ZNHIT2 ZNHIT6
